Organism: Homo sapiens
Source: Enrichr library SysMyo Muscle Gene Sets
Set type: genes differentially expressed in disease samples or models against controls
Resource: http://sys-myo.rhcloud.com/

Down-regulated or lower (165):
NUDT6, PLSCR1, ZWINT, ZNF521, DOCK4, SPHKAP, EML1, GPRASP3, KIZ, ICAM4, DRD1, CROT, PLEKHG1, CDO1, DHRS4-AS1, ATF7IP, CDC6, ATOSA, RPA3, HERC6, PCNA, CACNA1D, CDC7, ELAVL2, ORC3,
FAM217B, ZNF302, MLLT3, DUT, TNFAIP8, TTLL1, DTL, TARBP1, SPINK5, RFC5, ZNF362, ATP23, RMI2, IFT25, IFT70B, MCM5, RPA1, PLXNA4, RP5-1092A3.4, RFC2, NAP1L2, TIMELESS, DSN1, VCAM1, AMPH,
BCL11A, RP11-119F7.5, CENPU, PRMT7, GALM, CDKN3, ROBO1, GINS3, HSD17B4, CENPK, NASP, TMEM14A, TYMS, HAUS1, CYB5A, CTD-2336O2.1, SEPHS1, RFC3, CSE1L, POP5, TCFL5, KLHDC9, LRRC39, CENPH, RP11-999E24.3,
POLA1, PLSCR4, AKR7A2, RP11-384O8.1, TCF19, NCAPG2, OSGEPL1, ZNF300, SPA17, PRXL2B, DNMT3B, CDKN2C, RASSF5, RAD51AP1, PCYOX1, DSCC1, EZH2, MARCHF8, GLCCI1, TGFBR3, TTC8, FREM1, RCBTB1, RP11-758H9.2, CTC-251I16.1,
IDH1, FZD1, SUCLG2, LACTB2, RBBP8, SCCPDH, EEF2K, DNMT1, NUDT7, ABAT, TCEA3, H4C3, FANCL, STAMBPL1, PRTFDC1, BRD3OS, MCM6, RRM2, BMP2, PHIP, GPR137C, ROGDI, CCDC34, ZNF367, MLF1,
FANCG, DDB2, BPGM, B4GAT1, TMEM218, IFIT1, CLGN, FANCI, SAC3D1, SEMA6D, HAND2-AS1, PKIA, TMT1A, FAM133A, GSTA4, NRTN, PGAM2, RP11-588K22.2, GINS1, METTL25, PIK3R3, PLPP3, GMNN, PSMC3IP, DEK,
PRIMA1, AC069277.2, PSIP1, SNRNP25, TMEM109, ANP32A, PTPRK, MCM2, ZNF618, MSH2, TMEM97, CORIN, HDHD2, MCM7, MCM10

Gene set: MGS434 Human hiPSC derived cardiomyocyte endothelin 1 ET1 stimulated v control GSE60291
Study: GSE60291
